RTL10
Homo sapiens, CM4AI KOLF21J CRISPRi Gene Perturbation Atlas, Harmonizome

Up-regulated genes (342):
ABCA12, ABCB4, ACAD10, ACP3, ACP4, ACSS1, ACTA1, ADAM33, ADAM7, ADCK5, ADGRA2, ADRA1D, ADRA2A, AEN, ALCAM, ALKAL1, ALX3, AMY2B, ANGPTL6, ANKRD10, ANO6, ANXA9, APCDD1, APELA, ARHGAP9,
ARL13A, ARL9, ARMC9, ARSA, ASPG, ATP12A, ATP5PF, ATXN7L3B, AZIN2, BAAT, BCL2L15, BLOC1S3, BLTP3B, BMS1, C1orf116, C2CD4C, C5orf63, CA12, CAMK2G, CCDC152, CCDC196, CCDC39, CCDC73, CCDC97, CD96,
CDAN1, CDH4, CDNF, CEACAM19, CENPA, CERS3, CFAP65, CHURC1, CIMAP2, CLEC6A, CLIC5, CLPSL1, CMKLR1, CMTM1, CNGB1, CNGB3, CNNM1, COG1, COL11A2, COL17A1, COL6A1, CPHXL, CREG2, CRLF2, CST6,
CTCF, CTSV, CXCL1, CYB5R2, CYBRD1, CYP4A22, DALRD3, DEFB131B, DENND5A, DENND6B, DHTKD1, DLGAP3, DNAAF19, DND1, DPH6, DSCAM, DUOX1, DYNC2I1, ECHDC3, EHD2, EID3, ELL3, EMC3, EPN3, ERICH6,
ETFBKMT, ETS1, EVA1B, EXOC3L2, EXOC6B, FAM135B, FAM151A, FAM163A, FAM209B, FAM78A, FAS, FBLN7, FBP1, FGF11, FGF18, FGF22, FGF23, FGF7, FKBP7, FSIP1, FUT4, FXYD2, GABRA1, GABRQ, GABRR2,
GFRA3, GFY, GJD3, GNA15, GPBP1L1, GPHA2, GREM1, GTF2IRD2, H4C15, H4C6, HAL, HAS1, HCRTR1, HS3ST1, HYAL1, IAPP, IGFBP7, IL11RA, IL17C, IL19, IL1A, IL31RA, INPP5K, ITGAL, ITM2B,
ITPR2, JAKMIP1, KANK3, KCNA6, KCNC1, KCNE5, KCNMB1, KCTD16, KIAA1191, KLHDC1, KPNA7, KRT80, KRT86, LAG3, LAPTM5, LENG1, LGR5, LIX1, LIX1L, LMO1, LMO3, LOC122526780, LOC124906010, LRRC3, LRRC36,
LRRC39, LRRC47, LYRM7, MAMLD1, MARCHF10, MED21, MINDY2, MIS12, MKX, MLN, MMAA, MOK, MRAP, MROH1, MTMR11, MXRA5, MYH10, MYOM3, NAGK, NAT1, NICN1, NLRP14, NOX3, NOXA1, NPIPB15,
NR1I3, NT5E, NWD2, NYAP1, OAF, ODAD4, OPRM1, OR56A3, OVCH1, PADI3, PAF1, PAPLN, PCDHA1, PCDHA2, PCDHA5, PCDHGA6, PCGF2, PDE11A, PER2, PGBD4, PIERCE2, PIGO, PIK3C2G, PIM2, PKHD1L1,
PLA2G4B, PLA2G5, PLAAT4, PNCK, PNISR, POLA2, POM121C, POTEI, PPP1R14D, PRB3, PROM2, PRSS54, PSMB7, PTGFR, PTPN20, PYDC1, QRFP, RAB11FIP4, RAB40A, RAD51D, RAMP1, RETREG1, RFX8, RNF141, ROPN1L,
RPL39, RPS29, RS1, RSRC1, RUNX2, RYBP, S100A2, SCN3B, SCO2, SCX, SEC14L6, SERPINB3, SFT2D1, SFTPD, SH3RF2, SH3TC2, SLC14A1, SLC16A13, SLC16A5, SLC22A2, SLC23A3, SLC25A35, SLC25A39, SLC30A7, SLC31A1,
SLC47A1, SLC6A3, SNX22, SPAG16, SPDYE6, SPX, SRI, SRSF5, STAP2, STKLD1, STRIT1, STXBP5L, SUN3, SYT15B, TAS2R19, TBC1D28, TBL1X, TCIRG1, TDRD1, TEX26, TF, TGFB1I1, TGM4, TIPE2, TM4SF1,
TMEM176A, TMEM190, TMEM253, TMEM82, TMEM88, TNFAIP6, TNNI3K, TPGS2, TPPP2, TRIM73, TRPC5, TSHZ1, TTBK1, TTC7B, TUSC2, TXK, UBE2S, UCMA, UPK1A, USP10, UTS2, VASN, VSTM2A, WDR5B, XKR9,
ZBTB16, ZDHHC13, ZFP2, ZFP28, ZFP36L1, ZFP57, ZMAT3, ZNF174, ZNF284, ZNF324B, ZNF547, ZNF582, ZNF593OS, ZNF658, ZNF77, ZNF804A, ZNF804B
